Young Quiescent Mrc-5 Fibroblasts GSE60883 1
Homo sapiens, Enrichr library RNAseq Automatic GEO Signatures Human

Study: GSE60883
Set type: genes differentially expressed between conditions of a GEO RNA-seq study

Up-regulated or higher (250):
ACTG2, ADAM19, ADAM9, ADARB1, ADGRG1, ALCAM, ALDH1B1, ALPL, ANKRD13A, ANLN, ANO1, ANPEP, AOX1, ARHGAP11A, ARHGAP29, ARRDC3, ARSJ, ATF3, ATP8B1, AXL, BCAM, BHLHE40, BIRC5, BST1, BUB1,
BUB1B, CALR, CAPG, CAV1, CCBE1, CCN1, CCN2, CCNA2, CCNB1, CCNB2, CD248, CD274, CD4, CD68, CD99, CDC20, CDC42EP2, CDC6, CDCP1, CDK2, CENPE, CENPF, CEP55, CH507-42P11.8, CKAP4,
CLDN11, COL1A1, COL1A2, COL3A1, COL5A1, COL5A2, COL8A1, CORIN, CORO1C, COTL1, CPA4, CRABP2, CSPG4, CSRNP1, CSRP1, CTSC, DENND2A, DEPDC1, DIAPH3, DIPK1A, DLGAP5, DNAJB11, DNAJC3, DUSP1, DUSP5,
ECM1, EDIL3, EGR1, EMC1, ENPP1, ENPP2, EPB41L3, EZR, F3, FGF5, FOS, FOSB, FOXM1, FSTL1, FXYD5, GALNT5, GALNT6, GBP1, GDF5, GGH, GLIPR1, H1-0, HERC4, HERPUD1, HES1,
HGF, HJURP, HMGB2, HS6ST1, HSP90B1, HSPA5, HYOU1, ID1, ID3, IDH2, IGF2, IGFBP3, IGFBP5, IL11, IL7R, IQGAP3, ITGA5, ITGA6, ITGA7, ITGB1, ITPRID2, ITPRIP, JPT1, JPT2, KIF11,
KIF20A, KIF20B, KIF23, KIF2C, KIF4A, KIFC1, KLF10, KLF6, KNL1, LBH, LDHA, LIF, LMNB1, LOXL2, LOXL3, LRRC15, LRRC17, LYPD1, MANF, MARCHF4, MASP1, MCAM, MCL1, MDK, MMP19,
MYBL1, MYBL2, MYC, NACAD, NCAPG, NCAPG2, NCEH1, NECTIN3, NFKBIZ, NPTX1, NQO1, NR4A1, NR4A2, NT5E, NUAK2, NUSAP1, ODC1, OXTR, P3H2, PCSK7, PDIA4, PDIA6, PDK1, PEAR1, PER1,
PFKP, PLAUR, PLCB4, PLK1, PLK2, PLOD2, POSTN, PRC1, PRR11, PRSS12, PRSS23, PSG1, PSG5, PTGS1, PTN, PTTG1, PTX3, RACGAP1, RASSF2, RCN3, RHOB, RRM2, S100A10, S100A4, SCN9A,
SDF2L1, SEC23A, SEMA3A, SERPINB7, SERPINE1, SERPINH1, SFRP1, SH3D19, SHCBP1, SLC14A1, SLC2A1, SLC39A14, SLC8A1, SMC4, SPAG5, SPARC, SPOCD1, SRGN, STK17B, SYNC, TACC3, TAGLN, TCIM, TENT5C, TES,
THY1, TIPARP, TK1, TM4SF1, TMPO, TNFRSF11B, TOP2A, TOX, TPM1, TPX2, TUBA1A, TUBA1B, TUBA1C, TUBB, TUBB2A, TUBB2B, TUBB3, TUBB4B, TUBB6, TUFT1, UAP1, UHRF1, WDR1, WNT5B, ZFPM2

Down-regulated or lower (250):
OLR1 DEPP1 CARS2 TNXB PODN IL34 IFRD1 NUPR1 PTGDS EGR2 H2BC12 VAC14 HNMT ATP2A3 IL1R1 PLTP PAPPA SBSN CTSA GK BHLHE41 SLC6A15 CREG1 CERT1 TRIB2
MAN1C1 CTSH DGKI ORAI3 SNCA ANGPTL2 KIF26B ZNF10 ZNF219 TPCN1 PLXDC2 DDIT4 PROS1 ADAM23 HAP1 ABHD4 CXCL12 SPRY1 ZCCHC14 MT2A ALDH2 CLCN7 JUP N4BP2L1 NPTXR
ITGA8 MOXD1 LACC1 CPEB1 APOE PRNP ITIH5 PTCHD4 MEGF9 PPP1R3C RTL5 RP4-800G7.2 CTSF FAM231D MME MT-ND2 PIK3R1 SLC35F5 C1QTNF6 MTND2P28 RARRES2 RAB3IL1 MT-ND6 SULF2 TGM2
MT-ND4 HSD11B1 SHC2 CDK18 TK2 MMP15 DLL4 MFAP4 EPAS1 C1S HEXA A2M MANBA C4A ABHD14B PRELP KCNJ2 CYP4V2 PSAP GUCY1B1 SEMA6D MXI1 TNFSF15 NAMPT GPX3
PMEL CDH13 NTM CYGB LUM RENBP BMP4 VWA5A CCDC102B SOD2 ASAH1 AC110615.1 DHRS3 NRP2 KLHL24 ANKRD10 DMKN MT-ND1 NAGLU RDH10 INKA2 PMP22 SLC16A6 C3 MCTP1
SERPING1 PRXL2A TPP1 INPP5K C1R TMEM178A GPR137B MIMS2 PLXNC1 ADGRL2 SLC40A1 ENC1 LRRC32 CHI3L1 RHOBTB1 SCN7A CREBRF SLC35E2B MT-ND3 PGPEP1 PCMTD1 DPP4 AMDHD2 COL14A1 SMIM10
CBX7 ZNF397 STOM CSGALNACT1 MT-CYB AGT CLK1 CTSD NR2F1 NBL1 RPS6KA2 CYB5D2 RABL2A CLGN ISCU TNFSF18 MST1 VMA22 CYBRD1 CFAP44 IRS2 CHST2 ADH1B ST8SIA4 GAA
BCL2 MAP3K12 TRIM38 ABLIM3 SETBP1 ANK2 ITGB5 GRN GPNMB WBP2 BAMBI BMF CYFIP2 FAM43A MLPH CPZ CDKN2B VCAM1 STC1 DDR1 FBXO32 MMP11 GRAMD4 TBC1D2 NPC1
WARS1 P2RX7 TP53INP1 CTSK FTH1 C2 H2BC12L SPATA18 CRTAP MMP2 MT-ND5 SLC12A8 GALNT16 PBXIP1 VEGFB ZNF438 FLRT2 PAN2 CCDC68 ARHGAP24 PNMA2 SCG2 DTWD1 PIGV CALB2
CLK4 TBC1D17 CCPG1 RIPOR3 TCF21 SPATA13 RNF187 KDSR TEX264 H2AC6 PLA2G6 MOSPD1 LMCD1 FMO2 ANTXR1 PIK3IP1 STAT2 FILIP1L CCND2 ITGB8 SMPDL3A RAB27B CHPF FMOD CSF1
